Organism: Homo sapiens
Source: CM4AI KOLF21J CRISPRi Gene Perturbation Atlas, Harmonizome

Up-regulated genes (276):
A3GALT2, ABCA13, ABCA2, ABCC9, ACRBP, ACTR3C, ADAM29, ADAMTS16, ADGRD1, AHSG, AIFM3, AKAP12, AMBRA1, AMHR2, APOL6, AQP1, ARHGAP5, ARR3, ARRB2, ARSH, ASIC4, ATP5MC3, BDKRB2, BNC2, BRCA1,
C1orf105, C1orf202, C7, C9, CAD, CADM2, CCDC159, CCDC185, CCDC86, CCL25, CCL5, CCNA1, CD22, CD2AP, CD70, CDH15, CDK11A, CDK13, CELA3A, CENPI, CES3, CHRNA6, CHRND, CIMIP2C, CITED1,
CMTM5, CNTN3, COL17A1, CTC1, CWC27, CWH43, CYP17A1, CYP2C19, DIO1, DLX4, DMRT1, DNER, DNTT, DUSP26, DYDC1, EBF2, EFNA1, EIF2AK4, EMCN, ERAS, ERFL, FADD, FAM43B, FBP1, FCGBP,
FER, FETUB, FGF7, FGL1, FILIP1L, FLT3LG, FN1, FOXN4, FOXR1, GABRB1, GBA1, GDF6, GMFG, GNGT2, GOLGA6L10, GOLT1B, GP1BA, GPR35, GPR37L1, GPR52, GPS2, GRIN3B, GTPBP8, GYS2, H1-1,
HECW2, HEPHL1, HIGD2B, HMBOX1, HMGCS2, IL17REL, IL18R1, INCA1, INHBC, ITFG1, ITGAD, JAKMIP1, KCND1, KCNJ15, KCNJ2, KCNQ5, KHDRBS1, KIRREL2, KLHL21, KRT19, KRTAP5-2, LCOR, LGALS14, LHX1, LIF,
LRRC15, LRRC36, LRRC38, MAGEL2, MISP, MMP19, MPPED1, MR1, MT3, MUC20, MXD1, MYL11, MYO16, NAPSA, NAT16, NLGN4X, NLRC5, NOTCH2, NRROS, NUDT6, NYX, OASL, OC90, OR10G4, OR5B2,
OR5H1, OR6F1, ORC2, OTOA, OVOL3, P2RX5, PADI4, PBOV1, PCDHA11, PCDHA2, PCDHA3, PCDHB12, PCDHGB4, PCP4L1, PDCD1LG2, PEAR1, PITX2, PKD2L1, PLA2G2C, PLA2G4B, PLAAT2, PLAGL1, PLCD4, PLGLB1, PLVAP,
POLR2G, POU6F1, PPP1R16A, PRDM16, PRELP, PRODH, PRORP, PRRT1B, PRSS36, PSKH2, PTGS2, PVRIG, PYDC1, RALGAPA2, RAMAC, RANBP3L, RAPGEF5, RASD1, RBM44, RBP4, RFTN1, RHCE, RIN1, RNF170, RNF227,
RP2, RTN4RL1, S100Z, S1PR5, SATB1, SCNN1D, SCRT2, SERPINC1, SFI1, SH3GL3, SIAH3, SIX1, SLC15A5, SLC22A13, SLC22A8, SLC38A3, SLC45A2, SLC45A4, SLC7A10, SLC7A4, SMIM38, SMIM5, SMLR1, SOWAHD, SPAG8,
SPATA16, SPATA31H1, SPDEF, SPOCK2, STK25, STOM, STPG4, SYNE3, SYNJ2BP, TBK1, TCF21, TDO2, TDRD6, TEN1, TF, TFPT, TLCD4, TLDC2, TLE6, TLR7, TMCO2, TMED7, TMEM132D, TMEM163, TMEM179,
TMEM191C, TMEM217, TMPRSS11A, TMPRSS15, TMT1B, TNFRSF13C, TPM3, TPTE, TRIM7, TRIM73, TSLIG3A, TVP23B, UBQLNL, UTS2, VCX, VXN, WDR62, WFDC9, YIPF4, ZC3H12D, ZIC4, ZNF264, ZNF648, ZNF843, ZPLD1,
ZSCAN5B

Silenced gene: ANKRD46
